Gm10480 Deficiency mouse GSE7020 sample 187
Mus musculus, Enrichr library Gene Perturbations from GEO

Study: GSE7020
Set type: genes differentially expressed after knockdown, knockout, mutation or overexpression of the named gene
Resource: http://www.ncbi.nlm.nih.gov/geo/

Up-regulated or higher (321):
Apol11b, Ces2g, Ncapg2, H3f5, Igha, Dtymk, C1qtnf12, Incenp, Atp5f1b, Marchf2, Psmc2, Gpx1, Gch1, LOC100503721, Ctse, Ngp, Nutf2, H2bc13, Dnajb2, Uba2, Ppp1cb, Anp32e, Pnpo, Mff, Rpl7,
Hagh, Eif1, Psma6, Mtfr1, Cpox, Isg20, Fam220a, Mgst3, Hmgb1, Rrm2, Tspan33, Mki67, Sec61g, Hmgn2-ps1, Trak2, Slc43a3, Rbbp4, Rpl36a, Adipor1, Cdr2, Slc16a1, Atp5po, Anapc5, E2f8, Slc25a51,
Rplp0, Hmgb3, Cct6a, Snrpg, Ranbp10, Ccne2, Abcg2, Rb1, Kpna2, Tma7, Snrpa1, Mcm7, Isg15, Ciao2a, Erh, Cmas, Cks2, Rbm45, Ccnb2, Aqp1, Mier3, Cxcr4, Pclaf, Glrx5, Nudt4,
Ccna2, Anp32b, Polr2l, GM19420, Mpp1, Fen1, Mt2, Uhrf1, E2f2, Hbb-b1, Yod1, Hpf1, Gm19579, Dhrs11, Fth1, Trim10, Tnfaip2, H2ax, Mpc2, Vbp1, Cycs, Hebp1, GM20253, Mcm4, Gm9790,
Rrm1, Cyc1, Paics, Pheta2, A430005L14Rik, Rsad2, Tmem14c, Pdzk1ip1, Slc25a39, Btf3, Oaz1-ps, Tspo2, Mcm5, Vdac3, Ube2c, Cox6a1, Alad, Rbm3, Gpx4, Cdc6, Arrb1, Cox5a, Ppp1cc, Cox4i1, Oaz1,
Kcnn4, Tfdp2, Fbxo9, Urod, Cdca8, Pacsin2, Eif5, Spta1, Slc25a37, Smox, H3f3a, Stradb, Ubp1, Asns, Ncoa4-ps, Tmx1, Ackr1, Rpl39, Metap2, Nt5c3, Asf1b, Cdt1, Atp5pd, Slc38a5, Creg1,
Epb42, Tfrc, Ell2, Klf1, Picalm, Pbk, Fbxo5, Hbb-b2, Nanp, Tfdp1, LOC100504949, Rps3a1, Eef1d, GM6453, Cdca3, Azin1, Cyb5a, Ddx39a, Smc4, Ubald2, Bsg, Rpa1, Ndufv2, Bud31, Tceal9,
Marchf8, Naca, Slc14a1, Plaat3, Cdkn2d, Tuba1b, Phf10, Tal1, Hemgn, Gclm, Cks1b, Arl6ip1, Tmcc2, Morf4l2, Tbcel, Slc7a5, Tent5c, Psma5, Prxl2a, Mcm6, Taf9-ps, Eef1e1, Svbp, Cox6b1, Aldh1a1,
Hmgb2, Snrpe, Rfc4, Calm2, Ppp1r15a, Mad2l1, Pycr2, Tk1, Cd24a, Grina, Jchain, Slbp, Gm13430, Rpl17-ps9, Rad21, Ahsp, Ermap, Nfe2, Dck, Psmc3, Camp, Fech, Ca2, Gstm5, Ndufa1,
Gata1, Nucks1, Tcp1, Hba-a2, Hnrnpk, Srsf3, S100a8, Pttg1, Cdk1, Lbr, Cul4a, Mims2, Mkrn1, Hsp90aa1, Ube2o, Ezh2, Usp7, Alas2, Cdca5, Xpo7, Gda, Trim59, S100a9, Cpeb4, Tipin,
Pigq, Bpgm, Tspo, Odc1, Gadd45a, Abcb10, Lig1, Map1lc3b, Slfnlnc, Psmb7, Cdc20, Fhdc1, Blvrb, Tuba4a, Kel, Birc5, Hmbs, Fam117a, Tmem256, Noct, Stmn1, Ptma, Cntd1, Gfi1b, Atp5pb,
Ube2s, Rpl37rt, Ccndbp1, Eif5a, Dek, Ybx3, Atp5if1, H2ac23, Prdx3, Hars1, Rbbp7, Lmo2, Ran, Prdx2, H2az1, Mcm2, Chac2, Gypa, AY036118, Snca, Eef1b2, Ect2, Ube2e3, Npm1, Isca1,
Apol8, Cat, Ubac1, Pabpc4, Gm8203, Pabpc1, Bsdc1, Gmnn, Slc4a1, Inhca, Ift140, Ca1, Gypc, Clcn3, Rbm38, Fam241a, Rhd, Rhag, Pcna, Cldn13, BC094435

Down-regulated or lower (279):
Lcp1, Iglv1, Rpl38, Rpl32, Nop53, Syngr2, Ndufb11, Clk1, B2m, Il2rg, Gm12508, Mdh2, Rpl14-ps1, Cd19, Try5, Prss3b, S100a6, H2-L, Nfkbia, Cxcr5, 2700079J08Rik, Crip1, Smim14, Cst3, Mzb1,
Rps5, Grcc10, Gimap1, Marcks, Ltb, Clu, Trim30a, Prr13, Rgs19, Ifi30, Apol7c, Cpa1, Tuba1a, Scd1, H2-Ab1, Bank1, LOC100044627, Cytip, Rps28, Vasp, C3, Ppp1r11, Ptprcap, Ppp1ca, Ifitm3,
Actb, H2-K1, Lyz1, H2-DMb1, Cxcl13, Zfp36, Plvap, H2-Eb1, P2ry10, S100a4, Grk6, Alb, Gns, Ndufa3, Cnn2, Actr3, Rps15, Gpi1, Rpl12, Klf2, Coro1a, Rps26, Rpl23, Actg1, Blk,
Psme2, Cd79b, Igfbp7, Rpl37a, Gm12191, Psap, Mknk2, Eef1a1, Rpl13, Cd44, Irf8, Trim34a, Ptpn6, Cela3b, Sash3, Psme1, Sorl1, AI467606, Ctss, LOC630855, Xist, Hexa, Gm20559, Tmem176b, Vim,
Trmt112, Rps11, Tyrobp, Twf2, Bgn, Cpb1, Gm3150, Rps23, Grap, Pnlip, Ppp1r18, Ctsz, Spib, Snx2, Rpsa, Tmbim6, Prss2, Shisa5, Ccm2, Cyba, Arhgdib, 2410006H16Rik, C1qb, Zfp36l1, Serp1,
H2-T23, Fau, Pou2af1, Psmb9, LOC100503055, Akr1a1, Ifi27l2a, Laptm5, Csf1r, Rpl14, Rpl35a, Rp9, Rpl10, H2-DMb2, Erdr1x, Rpl19, Gm10709, Rps18-ps6, Ppp2r1a, Tax1bp3, Hsp90ab1, Tmsb4x, Atp6v1f, Akr1b1, Ifi211,
3930401B19Rik, Rack1, Igkv8-30, Btg1, Rpl27, Ndufa13, Flna, Lsp1, Cfp, Cnp, Tbc1d10c, Cel, Rnaset2a, Arpc3, Cd81, Cela2a, Lyz2, Ccl5, Adamdec1, Iglc3, Rpl18a, Rps21, Blnk, Rps7, Mcl1,
Rpl34, Plbd1, Ctrb1, Ly6d, Ctrl, Rps12, Mndal, Rpl31-ps12, H2-Oa, Gimap8, Clps, Arpc2, Ly6e, Sh3bgrl3, Rps10, Helz2, Ifi209, H2-D1, Gpsm3, Apoe, Rpl23a, LOC381765, Cela1, Msn, Rpl26,
LOC100048552, Lgals3, Tmsb10, H2-Aa, Wdfy4, Rplp1, Eef2, Ms4a1, Sbk1, Nfkbie, Gm10269, Serpina3g, Rps8, Rps19, Fcmr, Mfge8, Limd2, Ly6a, LOC433053, Itgb2, C1qa, Slpi, Il4i1b, Selenos, Eif3f,
Tpm4, H2-Q7, Zg16, Hck, Rpl36, Rpl21, Pgam1, Rpl8, Gsn, H2-DMa, Ifi204, Rpl35, Cd52, Plac8, Uba52, Rps27rt, Gm12481, Selenow, Rplp2, Macroh2a1, Gm8894, Saraf, Srgn, Itm2b, Ptprc,
Ctsh, Tbcb, Iglc2, A130040M12Rik, Rpl27a, Cd79a, Hvcn1, Cd22, Cd37, Amy2a4, Gm10335, Npc2, Tgfbi, Rpgrip1, H2-Q6, Ly86, Cox7a2l, Cd74, Grn, Rpl28, Cr2, Nme2, Efhd2, Acp5, S100a11,
Unc93b1, Rps14, Eif4a2, Itm2c
